ESRRA
Homo sapiens, Harmonizome dataset LINCS L1000 CMAP CRISPR Knockout Consensus Signatures

estrogen-related receptor alpha. The protein encoded by this gene is a nuclear receptor that is closely related to the estrogen receptor. This protein acts as a site-specific transcription regulator and has been also shown to interact with estrogen and the transcripton factor TFIIB by direct protein-protein contact. The binding and regulatory activities of this protein have been demonstrated in the regulation of a variety of genes including lactoferrin, osteopontin, medium-chain acyl coenzyme A dehydrogenase (MCAD) and thyroid hormone receptor genes. A processed pseudogene of ESRRA is located on chromosome 13q12.1. Alternatively spliced transcript variants have been found for this gene. [provided by RefSeq, Sep 2013] (NCBI Entrez Gene Database, 2101)

Link: https://ncbi.nlm.nih.gov/gene/2101
Set type: gene perturbation
Association: gene-gene associations by differential expression of gene A following perturbation of gene B
Measurement: gene expression by L1000 assay

Increased expression (250):
SLC5A6, CAMK2N1, GSTM3, ABHD4, RAD23B, ENC1, CXCL13, LITAF, DNAJA3, TICAM1, PTCH1, OPN3, TFPI, SLC2A10, RHOBTB3, BLTP2, IFITM1, TARBP1, DENND2D, TIMP3, BAX, ALDH6A1, FERMT2, BLNK, ZNF395,
SPARC, PROM1, CCL5, DKK1, AMIGO2, KRT8, ANXA6, ACD, GNAQ, DYNLT1, AHCYL1, S100P, HHEX, ADAMDEC1, TMEM47, STOM, TSPAN13, SELL, HACD3, ACKR3, SERPINA3, SIK1, STK10, CPE, CLEC11A,
CYP1A1, CCR7, CLC, ZC3HAV1, BEX3, ADH1B, EFHD1, ADD3, RPS6KA5, RHOC, DLST, TMX4, WARS1, PJA2, DDX21, PURA, PDIA3, RHOB, WWTR1, FOXF1, TNFSF4, CSRP3, KIF14, NHS, CLIC3,
PLS3, ISG15, AP1S1, GFRA1, CBFB, PLP1, SDC1, NPRL2, ALDH9A1, CAV1, MSL1, BMP4, NUCKS1, MT2A, ITM2A, SLC25A15, C2CD2, IFI44L, SORD, CLMN, RADX, CST3, CCND2, HNRNPA3, CDC42,
PCK2, BAALC, HSD17B6, GZMB, PALLD, TSC22D1, LAMB1, KRT18, ADORA2B, PLIN3, WASL, SLCO4A1, CHP1, VAMP8, DPP8, SLC14A1, CCNA2, FAM169A, MDFIC, PTGES, SCUBE2, FBXO11, CERS2, COG2, BCHE,
CAD, PPM1H, TOMM20, DPM3, HIRA, ITM2C, KCNN4, GBP2, HMG20B, PLEKHA1, ENPP1, INHBE, XPNPEP1, ROBO1, SNX1, PLS1, MREG, LGALS13, NELL1, GDPD3, ERLIN2, ZBTB38, HTRA1, CDC42SE1, NBPF10,
ANKRD13C-DT, SMARCA2, GZMA, MORC4, SEPTIN11, KAZN, TRAF4, CHRDL1, AMZ2, TAB2, SRC, AKR1B10, MGLL, COL5A2, RIOX2, TGOLN2, AGAP1, MMP1, ARHGEF6, HOXA5, EZR, GPSM3, COTL1, CEACAM6, NPTX2,
SQOR, LEPROTL1, PDPK1, ATF3, AOX1, PHLDA1, ABCD3, AUTS2, DRAM1, CXCL10, VAMP3, NR2F2, FAS, RASGRP1, SULT1A1, RBL2, PHACTR2, ITGA4, TUBA1A, H2AZ2, PDZD8, DAP, ERAP2, CXCL11, BZW1,
DCPH1, MYBL1, PIP5K1A, DCXR, KCTD5, TOR1AIP1, ARPC5, PIK3R1, ZMYND8, SUCLG2, RFC5, ADAR, DNAAF5, GALNT10, CFHR2, RNF130, CDKN1B, KRT81, LEPROT, IARS1, IARS2, GNPTAB, SLC24A3, IL6ST, COG4,
NR1H3, NOSIP, AKAP11, NFAT5, FAM234B, ARL6IP5, ASCL1, PPP2R5E, CTH, GBP1, TBX3, ABHD6, TRA2B, DHRS3, CSAD, SNX7, TTC9, PRKD3, AGO3, APOBEC3G, LONP1, VCL, XPO1, LIG1, PEG3

Decreased expression (249):
HSPA1A TM4SF1 NUSAP1 KRT14 FOLR1 TACSTD2 MDK SLPI TPPP3 NMU CRIP1 GRIA2 MAGEA3 AKAP8L BHLHE41 ALOX5 AQP3 RAPGEF5 LGR5 CPB1 LTF TSPYL5 GSTP1 PTP4A3 DOK5
HTATIP2 IGHMBP2 SC5D CHI3L1 UCP2 S100A8 ANK2 ACAT1 HDAC9 APLP2 KRT17 PCLAF MAOB CCN2 APOLD1 CLDN10 ADAMTS1 TPD52L1 AMDHD2 PRUNE2 COXFA4L2 CCN3 NTRK2 BBOX1 SPON1
TMOD1 PCOLCE2 SIK3 NDUFS8 HMGB2 CXCL8 PODXL KRT15 ZNF532 KRT16 HSPB7 NOTCH3 STT3A COX7A1 KLK10 NEFM KLK11 NTS PDLIM4 CLNS1A SERPINB5 DDX10 AAMDC KLK8 EI24
COX8A KLK7 PIP DCLK1 TIMM8B KRT6A PAK1 IL17RB ST14 AGTR1 ADM ALOX5AP LAMA5 GAB2 RGS4 CD1B NXN PIM1 FRZB BGN REXO2 MCOLN1 PTPRN2 ATP5MC3 RESF1
RASIP1 MUC16 COQ8A DIPK1A REC8 OSBPL10 IGFBP2 LRP2 ATP5MG RCBTB2 IGF1R NPY SLC37A4 PPP1R13B MLF1 AOPEP DYSF HOXC10 CYTIP HMOX1 DSG3 NNMT KLK5 PCP4 JAG1
YBX3 WT1 MEF2C CLTA RELN GPX7 ZW10 NDUFV1 MGP ELN FAM107A ATP5IF1 MYH11 PPP2R1B TMEM70 TXNDC9 CRYAB LAPTM5 KRT6B VEGFA KRT5 MNS1 UCHL1 PPFIA1 NAV3
INPP4B CHCHD3 RELB SDHD HCK MAF MAGEA1 XK LRIG1 SPRR1A ASPN ALG8 NINJ2 MTCH2 AGT FRMD4B ATP5F1E CADM1 NARS2 CD36 SLN DIDO1 MAP7 SOX17 TCAP
MYL3 HOOK2 POLE2 CALB1 THBS1 MEST LY6D CASP2 CD55 FOXJ1 GSTA4 CD1E FABP3 RPS25 GSN CKMT2 THBS4 CTSV GALNT3 GAL SYNM JCHAIN COLEC12 PTH2R NDUFS6
TMEM14B TXN SPRR1B UVRAG CDH6 ENG TPM3 TFF3 RTN1 TTN DES LGR4 MOB4 SS18 S100A2 CHST1 FKBP5 MYL2 MRPS30 SLC25A4 C5orf22 RSF1 GJA1 EGR1 NEAT1
UBE3C CLIC5 PERP MAOA RRAS2 STC1 CASP4 ADRB2 ALDH3B1 CHGB DNM1L ACKR1 RAMP1 CAPN3 LRFN4 EPN2 PTGS2 HOXC6 OR51E2 SCGB1D2 TAGLN ACAA2 IGFBP6 ZNF430
